Set: CPC006 WSUDLCL2 6H-tl hras26 brd-k01877528-10.0
Species: Homo sapiens
Database: Enrichr library LINCS L1000 Chem Pert
Set type: genes differentially expressed after treatment with a drug or compound
Resource: https://clue.io/

Up-regulated or higher (130):
KDELR2, GABPB1, PPP1R14B, IL17RC, CYP2E1, DDX31, P2RY2, P2RY14, PRPF18, PMP22, RREB1, IDH2, AURKA, GYS1, KAT8, NR0B1, KRT18, ATXN10, IQCK, NTRK2, OR2J2, CEP68, NOX4, CALHM2, PNLIPRP2,
CCDC30, COX7C, PTK2B, GZMK, MPP3, RPA1, ATMIN, H4C4, HOXD11, SFRP1, IGFALS, ULK2, CHAC1, RAD50, PPP1CC, LAMP2, MELK, AREG, NPAS1, ZNF407, L1CAM, FAM53B, NPBWR2, DPYSL4, DCAF11,
RBCK1, IL22RA1, CDC25B, CD84, IFT74, SYTL2, CEP76, TAFAZZIN, DYNC1LI2, NR2E3, IDUA, HUNK, KIAA0509, IDH3A, CHD8, KIAA0513, ABCB6, XK, CACNA1G, ENSA, APOA1, CAPRIN1, CBLL1, PKLR, HADHA,
CADM4, YRDC, PPP2R5D, OGT, MIA2, EPS8, DNMT1, PPP3R1, SMYD3, CD3E, REEP4, PRR14, TCP11L1, GRIK1, PVR, PYCR3, CYP2A7P1, WNT7A, CDH3, ITGB2, LDHC, NR0B2, ENTREP3, SYNRG, CLU,
GCLC, PVALB, EFHD1, PSG3, NRXN2, AGRN, PSME4, EPS8L2, IDH1, BCL7C, TLCD3A, TMED10, HECW1, JMJD7, ITGB3, IFT122, PPP1CB, ALG6, CAST, IGF2R, NR2F6, NPEPL1, DENR, ALDH18A1, CYLD,
TRIM13, WSB2, CCND2, EPHX2, CDC27

Down-regulated or lower (52):
ADAMTS2, ADRA1A, AOAH, ARL6IP4, ATG3, ATRAID, BABAM2, BBS4, BMP7, BUB1, CA5BP1, CALM1, CCHCR1, CD59, CDKN2A, CENPC, CHMP6, CIB2, CLDN7, CLTB, COBLL1, CR2, DAO, EGFR, ERVMER34-1,
ESRP2, FKBP4, GOLGA1, LEPR, LPGAT1, NET1, NSUN5P1, PIK3C3, PTPRK, SDHB, SMNDC1, TNFRSF4, TNIP1, TSPAN3, ZNF783, ZNF787, ZNF79, ZNF862, ZNHIT2, ZNHIT3, ZNHIT6, ZPBP, ZRSR2, ZSCAN12, ZSCAN16,
ZYX, ZZEF1
